# CPC003 VCAP 6H-daunorubicin hydrochloride-10.0

Organism: Homo sapiens
Source: Enrichr library LINCS L1000 Chem Pert
Set type: genes differentially expressed after treatment with a drug or compound
Resource: https://clue.io/

Up-regulated or higher (41):
AFF1 CACNA1I HNRNPA3 PARD3 HACL2 NR3C1 DTX2 AHCYL2 LRP3 COCH ID4 ITIH4 MTCL1 ITGA8 ARHGAP19 P2RY2 LOC220594 RBCK1 NPR2 KDM4A RTN3 PRKCI ALMS1 ARHGAP22 PNOC
ASAP2 P2RY14 ATP6V0E1 PRDM5 SMC3 DICER1 IGFALS C6orf62 CNOT7 PRDM9 CD44 GNAT1 IDH3A ARHGAP33 TAF1D BBIP1

Down-regulated or lower (53):
- TMCO1 (transmembrane and coiled-coil domains 1)
- DHX29 (DExH-box helicase 29)
- ADAM28 (ADAM metallopeptidase domain 28)
- BMP7 (bone morphogenetic protein 7)
- DDOST (dolichyl-diphosphooligosaccharide--protein glycosyltransferase non-catalytic subunit)
- KLHL21 (kelch like family member 21)
- PSMD2 (proteasome 26S subunit ubiquitin receptor, non-ATPase 2)
- APRT (adenine phosphoribosyltransferase)
- CYLD (CYLD lysine 63 deubiquitinase)
- CAPRIN1 (cell cycle associated protein 1)
- DPF2 (double PHD fingers 2)
- JADE2 (jade family PHD finger 2)
- YJU2 (YJU2 splicing factor homolog)
- HAND2 (heart and neural crest derivatives expressed 2)
- ATP8B4 (ATPase phospholipid transporting 8B4 (putative))
- CLINT1 (clathrin interactor 1)
- RAB11B (RAB11B, member RAS oncogene family)
- CNOT4 (CCR4-NOT transcription complex subunit 4)
- ELF5 (E74 like ETS transcription factor 5)
- BCAT1 (branched chain amino acid transaminase 1)
- FCER1G (Fc epsilon receptor Ig)
- TNFRSF21 (TNF receptor superfamily member 21)
- ABCA1 (ATP binding cassette subfamily A member 1)
- EIF4A1 (eukaryotic translation initiation factor 4A1)
- CD84 (CD84 molecule)
- C8A (complement C8 alpha chain)
- PAK6 (p21 (RAC1) activated kinase 6)
- DNAJC24 (DnaJ heat shock protein family (Hsp40) member C24)
- ABCF1 (ATP binding cassette subfamily F member 1)
- PARP1 (poly(ADP-ribose) polymerase 1)
- EED (embryonic ectoderm development)
- ANKRD10 (ankyrin repeat domain 10)
- CREBBP (CREB binding lysine acetyltransferase)
- RNH1 (ribonuclease/angiogenin inhibitor 1)
- DPYD (dihydropyrimidine dehydrogenase)
- NREP (neuronal regeneration related protein)
- CLK4 (CDC like kinase 4)
- CELF2 (CUGBP Elav-like family member 2)
- GLI2 (GLI family zinc finger 2)
- DUS1L (dihydrouridine synthase 1 like)
- FKBP4 (FKBP prolyl isomerase 4)
- CD59 (CD59 molecule (CD59 blood group))
- ARHGEF7 (Rho guanine nucleotide exchange factor 7)
- BSPRY (B-box and SPRY domain containing)
- ATXN7L1 (ataxin 7 like 1)
- EIF4E2 (eukaryotic translation initiation factor 4E family member 2)
- ATP2C1 (ATPase secretory pathway Ca2+ transporting 1)
- ARIH2 (ariadne RBR E3 ubiquitin protein ligase 2)
- NPC1 (NPC intracellular cholesterol transporter 1)
- CASP3 (caspase 3)
- SMNDC1 (survival motor neuron domain containing 1)
- ARL1 (ARF like GTPase 1)
- RHOV (ras homolog family member V)
